Gene list: BRD-K52662033_-666_MCF7_6.0_h_10.0_um
Species: Homo sapiens
Database: Harmonizome dataset LINCS L1000 CMAP Signatures of Differentially Expressed Genes for Small Molecules
Set type: small molecule perturbation
Association: gene-small molecule associations by differential expression of gene following small molecule perturbation
Measurement: gene expression by L1000 assay

Increased expression (14):
- 1060P11.3
- CPB1 (carboxypeptidase B1)
- CPE (carboxypeptidase E)
- CRABP1 (cellular retinoic acid binding protein 1)
- CXCL9 (C-X-C motif chemokine ligand 9)
- DCN (decorin)
- DKK3 (dickkopf Wnt signaling pathway inhibitor 3)
- FILIP1L (filamin A interacting protein 1 like)
- JCHAIN (joining chain of multimeric IgA and IgM)
- SCGB2A1 (secretoglobin family 2A member 1)
- SDC1 (syndecan 1)
- SULF1 (sulfatase 1)
- TM4SF1 (transmembrane 4 L six family member 1)
- TPD52L2 (TPD52 like 2)

Decreased expression (18):
AKAP12, CD36, CSTA, CXCL8, DDX3Y, F3, FOLR1, KDM5D, LPL, NQO1, PGC, PLAC8, PLOD2, PTN, RPS4Y1, SELL, TUSC3, UGCG
